Organism: Homo sapiens
Source: CM4AI KOLF21J CRISPRi Gene Perturbation Atlas, Harmonizome

Up-regulated genes (231):
ABAT, ABRA, ACKR1, ADAM12, ADAM18, ADGRD1, AHSG, AIRE, ALOX15, ALX4, AMER2, ANKRD20A1, APEX2, APOL1, AQP2, AQP7, ARMCX5, ASB15, ASCL5, ATOH8, AVPR1A, BATF, BCL2L15, BEND6, BFSP1,
BHLHE23, BRD3OS, C19orf67, C22orf31, C4orf54, C8G, C9orf50, CACNG1, CAPN14, CASQ1, CATSPERH, CCDC187, CCER2, CCNA1, CD300LG, CD52, CDHR4, CELF3, CFB, CHRDL2, CHRNA1, CHRNG, CLEC4D, CNTLN, COX8C,
CPB1, CPNE6, CPSF7, CSF3R, CXCL13, DDO, DDTL, DEFB131B, DEFB134, DENND2A, DOK2, DUOX2, DUSP8, DYNAP, EIPR1, ELOA2, EPB42, EPCIP, ERVFRD-1, F2RL2, FAM151A, FFAR4, FGF10, FMO1, FMO2,
FMO3, GATA1, GBA3, GCM1, GGA2, GH2, GLI3, GLUL, GNA15, GP1BB, GPR52, GPRC6A, GRAPL, GRIN1, GRK1, GSG1L, H1-8, H2AC1, H3-5, HMX1, HPGDS, HRAS, HRG, HSD17B13, IFIT1B,
IFITM3, IFITM5, IFNK, IL1R2, IL4, IL5, IPO7, ITGA8, ITGB2, ITIH2, KCNE1, KLHL27, KLK4, KLK7, KLLN, KNG1, LAMB3, LEO1, LGALS9, LGSN, LITAFD, LYL1, MAP2K3, MBOAT4, MCHR1,
MISP, MRAP2, MUC16, MUCL3, MYBPC3, MYOM2, NACA2, NFILZ, NKX6-3, NLRP5, NOL7, NPIPA6, NR1H4, NSG1, NT5C1A, OIP5, OOSP1, OR2AG1, OR52N4, OR9Q1, OTOF, OTOP2, OVOL1, PCDHGA2, PDK4,
PECAM1, PGA5, PNMA5, PNPLA1, PPL, PRG4, PRP4K, PRRT1B, PRSS22, PRSS38, PTPRC, PTTG2, RAB40AL, RAD9B, RALGPS1, RBBP8NL, RBFOX2, REELD1, REPS2, RETREG1, RFPL3, RSPH10B, RSPO1, RTP3, RUNX2,
S100G, SACK1B, SAMD5, SBK2, SELPLG, SEPTIN11, SERPINA11, SLAMF1, SLC10A5, SLC16A6, SLC22A2, SLC28A2, SLC2A5, SLC39A5, SLFN12L, SMCO1, SMPD1, SOHLH1, SPACA5, SPAG6, SPEM1, SPRY2, SQOR, STOML3, STPG3,
SUCNR1, TDO2, TDRD6, TEX52, TLR1, TM4SF1, TMEM132A, TMEM40, TMPPE, TMPRSS11D, TMPRSS6, TNFRSF13C, TNFRSF14, TNIP3, TPPP, TRNP1, TTC5, TUBA3D, TYR, TYRP1, UCP1, UMOD, VSTM2A, VTCN1, WFDC10A,
WNT10A, WNT9B, ZDHHC19, ZNF595, ZNF676, ZNF831

Silenced gene: C12orf29
